# ONECUT2 KO MOUSE GSE57918 CREEDSID GENE 2797 UP

Organism: Mus musculus (genes given as human orthologs)
Source: ChEA3 benchmark signatures
Content: genes that go up after a single transcription factor is knocked out, knocked down or overexpressed (GEO study)

Genes (208):
PRPH2, TMSB4X, PDE6C, RBP3, GNGT1, RPL36, RPS26, ATP1B3, ALAD, COX7A2, RPL22, RPL34, GCKR, RPS8, CTSS, ARL6IP1, CRYAB, NDUFB3, CRYGS, CRYAA, CRYM, LONRF1, NDUFB11, AGTPBP1, MT2A,
ATP5MK, ACADM, ANTXR2, HINT1, PTMA, TSPAN3, PDPN, RPS15A, PAM, RPL27A, SLC2A1, ATP1B2, AHR, IFITM3, SARAF, PNP, EEF1A1, PDE6H, CPE, TMBIM6, CRYBA1, SSU72, RPS23, CRYBB2, CDHR1,
TBC1D10B, HK2, GNB3, RPL23, TMEM176B, A2M, BTC, SERPING1, RPLP1, RPL21, ATP5F1B, RPL35A, TMA7, CLCN3, ALDOA, RPS27A, NDUFA13, RPS17, RPS29, RBBP7, H2BC4, PCOLCE, PRDX2, HSPA8, EIF1,
SELENOP, RPS28, NDUFA1, RPL27, SEC61G, TPI1, GDPD3, ME1, PACSIN2, ELOB, MLF1, PBXIP1, HSPB6, NME2, RPS11, MTCL1, NDUFA2, RPS24, FAU, HMGN1, RPL36AL, RPLP2, DCTN6, MEST, MT1A,
CCT5, TUBA1A, RPL23A, MDH2, PSMA2, COX6C, RTBDN, CEBPD, RPL24, PCDHB9, RPL14, NDUFV1, LRRC2, RRAGA, RPS25, SNCB, LGALSL, B2M, PIK3CD, ONECUT2, UQCRB, RPL37A, RPL32, RCVRN, APLP1,
CLU, VDAC3, CTSF, RPL9, MCF2L, C4B, CRB1, ERO1A, GAPDH, SNHG8, RPL41, AMPH, NUPR1, RPL19, RP1, ALDOC, GARS1, RWDD4, RPL13A, EDN2, TCP1, INTS6, COX6A1, HIF1A, EFHD2,
RPL26, DCT, LAPTM4B, PLEKHB1, BASP1, GNB1, S100A16, MAP2, COX5B, GNAT2, GAS5, H2BC13, RPL36A, APOE, ATP1A1, HTRA1, COX6B1, HSP90AA1, BRI3, UQCRH, NEUROD1, NDUFC1, RPL39, GLB1L3, AKR1A1,
CRYBA2, PROM1, RNASE4, COX4I1, GLO1, PIGQ, NDUFV3, KRT18, OAZ1, ATP5F1E, RNF207, COPS9, ATP5PF, ARL6, NDFIP1, OPN1MW, RPS19, KLHL29, RPS20, CCDC126, RPL35, ADCY1, WDR47, PCBP2, SEC22C,
EGR1, LAMTOR5, RPL3, FABP12, CNBP, RPS21, RPL38, DBI
